# CRCGN016_MCF10A.TP53.M_24H:L17

Organism: Homo sapiens
Source: Harmonizome dataset Carcinogenome Chemical Perturbation Carcinogenicity Signatures
Set type: small molecule perturbation
Association: gene-small molecule perturbation associations by differential expression of gene following small molecule perturbation
Measurement: gene expression by L1000 assay

1,2-dichloropropane 33.1 um perturbation at 24 h in MCF10A.TP53.M (Carcinogenome)

Increased expression (6):
- CCNA1 (cyclin A1)
- ACAA1 (acetyl-CoA acyltransferase 1)
- C2CD2 (C2 calcium dependent domain containing 2)
- KDM5D (lysine demethylase 5D)
- RAB11FIP2 (RAB11 family interacting protein 2)
- ST3GAL5 (ST3 beta-galactoside alpha-2,3-sialyltransferase 5)

Decreased expression (6):
RPIA, KIF14, ISOC1, VDAC1, NSDHL, SMC1A
